Organism: Mus musculus
Source: Enrichr library HDSigDB Mouse 2021
Set type: gene signatures collected for Huntington's disease research
Resource: https://www.hdinhd.org/

Genes (20):
- Abhd1 (abhydrolase domain containing 1)
- Actg2 (actin, gamma 2, smooth muscle, enteric)
- Acy3 (aminoacylase 3)
- Arhgap24 (Rho GTPase activating protein 24)
- Col9a2 (collagen, type IX, alpha 2)
- Ehd2 (EH-domain containing 2)
- Ifi35 (interferon-induced protein 35)
- Ifitm2 (interferon induced transmembrane protein 2)
- Il13ra1 (interleukin 13 receptor, alpha 1)
- Npy (neuropeptide Y)
- Osbpl5 (oxysterol binding protein-like 5)
- Rasal3 (RAS protein activator like 3)
- Rnpep (arginyl aminopeptidase (aminopeptidase B))
- Smoc1 (SPARC related modular calcium binding 1)
- Sorcs3 (sortilin-related VPS10 domain containing receptor 3)
- Tap2 (transporter 2, ATP-binding cassette, sub-family B (MDR/TAP))
- Tgm2 (transglutaminase 2, C polypeptide)
- Tmc3 (transmembrane channel-like gene family 3)
- Tmem119 (transmembrane protein 119)
- Tnfrsf1a (tumor necrosis factor receptor superfamily, member 1a)

Gene list: Differentially Expressed Genes In Corpus Callosum Of HD Q175 Mice PMID26900923
Study: PMID:26900923
